CPC009 MCF7 24H-BRD-K84762162-10.0
Homo sapiens, Enrichr library LINCS L1000 Chem Pert

Set type: genes differentially expressed after treatment with a drug or compound
Resource: https://clue.io/

Up-regulated or higher (70):
NPAT CCN2 ZNHIT3 ABCE1 SLC29A1 B9D2 ZNHIT2 GNL3L APEH GAPDH CASP10 GUF1 EIF1AX ANK1 CDH3 FAM149B1 DPT ARHGAP35 FERMT2 RAD50 ZNHIT6 HTR5A ODR4 GULP1 GYS1
EFCAB11 ANKRA2 KCNJ12 ITGB5 CTRB2 ENDOU WASHC3 NPR2 GJD2 BHLHE40 BNIP3L FBXO38 TBX10 DPY19L4 PPFIBP1 CSN3 ZNF783 PLSCR2 ATP2B1 SKA1 APOE ARFGEF1 ZNF79 ADCY9 PPP6R1
FAH AOX1 DNAI2 ZNF787 NOX4 EI24 CDC40 AKR1C3 CALU CAPN10 ACKR4 L1CAM ATP2B3 PPP2R5D EPAS1 P4HA2 XRCC4 CYSLTR2 RENBP AKAP13

Down-regulated or lower (67):
- FERMT2 (FERM domain containing kindlin 2)
- TNFRSF25 (TNF receptor superfamily member 25)
- IFNA2 (interferon alpha 2)
- CGREF1 (cell growth regulator with EF-hand domain 1)
- SATB1 (SATB homeobox 1)
- GATA3 (GATA binding protein 3)
- DEGS1 (delta 4-desaturase, sphingolipid 1)
- CYP51A1 (cytochrome P450 family 51 subfamily A member 1)
- AIMP2 (aminoacyl tRNA synthetase complex interacting multifunctional protein 2)
- APC2 (APC regulator of Wnt signaling pathway 2)
- DYRK2 (dual specificity tyrosine phosphorylation regulated kinase 2)
- AMH (anti-Mullerian hormone)
- CNOT6 (CCR4-NOT transcription complex subunit 6)
- CALR (calreticulin)
- CES3 (carboxylesterase 3)
- BCL7A (BAF chromatin remodeling complex subunit BCL7A)
- CLTCL1 (clathrin heavy chain like 1)
- ASGR2 (asialoglycoprotein receptor 2)
- CRYGC (crystallin gamma C)
- SLC14A2 (solute carrier family 14 member 2)
- ACTB (actin beta)
- ZC2HC1C (zinc finger C2HC-type containing 1C)
- ATP8B2 (ATPase phospholipid transporting 8B2)
- TIMM17B (translocase of inner mitochondrial membrane 17B)
- ATP6V1D (ATPase H+ transporting V1 subunit D)
- OXCT1 (3-oxoacid CoA-transferase 1)
- ITCH (itchy E3 ubiquitin protein ligase)
- BAD (BCL2 associated agonist of cell death)
- ARTN (artemin)
- GPR176 (G protein-coupled receptor 176)
- GPR25 (G protein-coupled receptor 25)
- CRIPT (CXXC repeat containing interactor of PDZ3 domain)
- ECEL1 (endothelin converting enzyme like 1)
- GFI1B (growth factor independent 1B transcriptional repressor)
- EAF2 (ELL associated factor 2)
- APOOL (apolipoprotein O like)
- CD84 (CD84 molecule)
- GRK3 (G protein-coupled receptor kinase 3)
- EGFR (epidermal growth factor receptor)
- ATP5MJ (ATP synthase membrane subunit j)
- BTD (biotinidase)
- ERG28 (ergosterol biosynthesis 28 homolog)
- CCDC33 (coiled-coil domain containing 33)
- ACOX1 (acyl-CoA oxidase 1)
- ADGRE5 (adhesion G protein-coupled receptor E5)
- TFDP1 (transcription factor Dp-1)
- APAF1 (apoptotic peptidase activating factor 1)
- NUSAP1 (nucleolar and spindle associated protein 1)
- ABHD2 (abhydrolase domain containing 2, acylglycerol lipase)
- CDK10 (cyclin dependent kinase 10)
- GPATCH3 (G-patch domain containing 3)
- COA1 (cytochrome c oxidase assembly factor 1)
- CDKL5 (cyclin dependent kinase like 5)
- DAXX (death domain associated protein)
- MYL9 (myosin light chain 9)
- ERG (ETS transcription factor ERG)
- TOR1A (torsin family 1 member A)
- STAT5B (signal transducer and activator of transcription 5B)
- GNAS (GNAS complex locus)
- UBE3C (ubiquitin protein ligase E3C)
- CENPA (centromere protein A)
- DENR (density regulated re-initiation and release factor)
- NRIP1 (nuclear receptor interacting protein 1)
- GDI2 (GDP dissociation inhibitor 2)
- CNOT4 (CCR4-NOT transcription complex subunit 4)
- CYP1A1 (cytochrome P450 family 1 subfamily A member 1)
- FBXW7 (F-box and WD repeat domain containing 7)
